Organism: Homo sapiens
Source: Harmonizome dataset LINCS L1000 CMAP CRISPR Knockout Consensus Signatures
Set type: gene perturbation
Association: gene-gene associations by differential expression of gene A following perturbation of gene B
Measurement: gene expression by L1000 assay

Increased expression (250):
SSBP2, TSPAN8, LCN2, SERPINA1, HS2ST1, AKAP12, S100P, ERAP2, CXCL3, AOC1, COL1A2, MMP1, DHRS2, GLDC, SERPINB2, CXCL1, CLEC11A, CDC20, SORL1, FAR2, CXCL8, MX1, COL14A1, IFI44, AGT,
CRISPLD2, NDRG1, ARID4A, PRUNE2, THBS4, TMEM176B, ADGRG2, G0S2, MT2A, PELI1, MST1, COL1A1, BMP4, KHDRBS3, KLF6, MTUS1, POSTN, PITX3, AEBP1, ARHGDIB, CNTN1, EPCAM, RNASET2, NRCAM, GAS7,
VNN1, F2RL1, MEN1, CDCA4, PDZK1IP1, BGN, HOXB7, PDZK1, CLTB, SRPX2, CALCA, MT1H, SYBU, TMEM176A, RNF167, ITGA5, SPATS2L, ANPEP, MAFB, MGP, DDX11, HOMER3, FCGBP, SMAGP, OSR2,
SRPX, CASP10, SERPINA5, MMP3, MATN2, CALB1, PELI2, APOA1, NOLC1, ANK2, ACKR3, OLFML3, PTGER2, MT1HL1, ELOVL2, CXCL2, DPEP1, HERC5, FCN1, ID4, PAN2, ATP1A1, TCTA, PCSK5, MBD1,
TMT1A, GPSM3, FKBP5, GALNT6, FERMT1, ELF3, APOA2, GNAQ, RCBTB2, ADD3, TRH, AFP, DDX21, ZYX, ANP32B, SLC5A6, NID1, U2AF1, TOMM20, PEG3, IGFBP5, BRCA1, ABHD6, BIN1, MUC16,
HNRNPM, IFITM2, DUSP1, HNRNPA2B1, CFI, GATM, HOXB6, TUBB2B, ZNF706, OPHN1, ALDOB, WLS, CCN2, ERP29, QPRT, MSN, NOP56, ANXA11, MYBL2, SMC1A, LRP4, CCNA2, CHD7, INSR, COL6A3,
IFI44L, SLC2A3, EEIG1, PFKFB3, FUS, AK4, CEP55, HEPH, TCN1, TGFA, AMDHD2, DLK1, APOB, EPS8L1, EIF6, PHLDA1, UBA7, PLA2G2A, FLNA, DEFB1, CTSG, NELL2, IFRD2, TMBIM1, EPHB2,
ASRGL1, PTBP3, SEMA4D, HPD, CPE, PRPH, CAMK2N1, PNMA2, MXRA5, SPAG5, KLK6, LGALS4, CCL20, AHNAK, PGGHG, RRS1, KLK8, PTPRN2, TGFB3, IFITM1, SORD, ATF3, ALDH3B2, RRP12, TJP2,
HOXC6, MAP4K4, ABCA8, KHK, NINJ1, SLC39A8, HSPA6, SNHG32, F3, FST, CEBPD, DDR2, MYO1C, WNT5A, TM9SF3, ISG15, PUF60, RCAN1, CD99, DIAPH1, PGAM1, IFIT1, BMP6, HIP1R, HNRNPH3,
CLDN10, INAVA, PI3, LYN, BMP2, DYNC1H1, FLNB, PXMP2, AHSG, EFEMP1, ALDH1A2, MYRF, MT1X, KRT19, DPP4, CXADR, GRAMD1C, ORM1, S100A10, C7, TCP1, TUBB6, CDHR5, PSAT1, LGALS1

Decreased expression (250):
GNAS, ATP6V1D, FIS1, JCHAIN, CXCL13, CXCL9, CXCL10, WDR7, AMIGO2, TNS3, SPRED2, CD40, SEMA3C, DNAJA3, MAP7, IDO1, MICAL2, HCRT, LIMCH1, LBH, BASP1, TCF4, SH3BGRL, LXN, LDOC1,
SCGB1A1, CYP4B1, BCL11A, ARNT2, TIMP3, DEPP1, SERPINI1, TSC22D1, FUCA1, FABP4, GNG11, RBX1, CTSK, KRT14, EHD3, NUAK1, CXCL11, PHACTR2, IL18, S100A2, HPGD, TBC1D9, SFTPB, CLGN, ADAMDEC1,
CCL19, HLA-DQA1, HOPX, MOSPD1, CD36, BTBD3, CSF2RB, HNMT, CD52, MAGED1, LITAF, SFTPD, MREG, APLP2, TXNDC9, ACP5, MRTFB, CCL18, PBX1, CLIC2, LUM, BEX3, UQCR11, SLC25A14, HINT1,
PRAME, COXFA4, CADM1, COX7B, ADARB1, GPX1, RAPGEF2, TGM2, CHKB, PRKCZ, RAB38, SOCS2, CYB5A, SLC6A8, UROD, TIPRL, TMEM14B, MLPH, PDGFC, SOX11, CASD1, CCDC92, NCDN, ZNF652, GUSBP3,
MINPP1, KRT7, ATP5MF, ADH1B, REXO2, PANK3, PLA2G4A, AQP1, FOXA1, PPP3CA, BBOF1, MSMB, GABRA5, NXN, GABARAPL2, UQCRQ, COG5, PLEK2, SIKE1, PDCD10, BANK1, ADGRF5, GSPT2, PEG10, FAM13A,
H2BC5, FTH1, ALDH7A1, RIPOR2, KLHDC10, EIF2AK2, CDK2AP1, EFR3A, GNA11, KCNJ2, NNMT, PEX11B, NEK7, TSPAN13, ARMCX2, ZNHIT1, SFTPA2, DNMT3A, TMEM204, ASPN, PMP22, SLCO4A1, XPO7, FCN3, WASL,
CPA3, DHX40, SLC30A1, CDC34, PCLO, BPIFA1, LGSN, ACKR1, ACTR10, NDUFB1, PPA2, TFAP2A, HDDC2, ADIPOR1, KRT13, DUSP2, ATP9A, CNN3, KRT17, ERCC4, YPEL5, GZMK, OPN3, P2RY14, KRT5,
TMEM158, TBL1XR1, FAM114A1, STAT3, USP21, SERPINB8, RGCC, NSL1, FIG4, RNF6, LTB, COMMD8, STX6, IFT25, G6PD, PSG5, LAMTOR3, TXLNA, PDE2A, ACOT13, DNAJC24, EGFL6, PCK1, DEGS1, ZNF395,
CD59, RRAGA, MAT2B, CREBL2, ARMCX1, TFAP2C, AHSP, EPB42, MTMR1, NIPSNAP2, PLAGL1, DMTN, AXL, SNX3, GCLC, COX7A1, PFDN5, EIF1AY, PLA2G7, CLCN3, SPIB, ORC1, NR1H3, SIK1, DCAF6,
WSB2, SMARCA1, POU2AF1, UXT, E2F5, KAT2B, KCNN2, GOLPH3L, PLPP2, COX7A2, FBXO34, TMEM165, UBXN6, ENPP2, SPATS2, PLD3, MET, DHX32, ABCC4, TMEM106B, TPSAB1, FCMR, SH3BP4, VTI1B, RBM3

Gene set: MYOM2
myomesin 2. The giant protein titin, together with its associated proteins, interconnects the major structure of sarcomeres, the M bands and Z discs. The C-terminal end of the titin string extends into the M line, where it binds tightly to M-band constituents of apparent molecular masses of 190 kD and 165 kD. The predicted MYOM2 protein contains 1,465 amino acids. Like MYOM1, MYOM2 has a unique N-terminal domain followed by 12 repeat domains with strong homology to either fibronectin type III or immunoglobulin C2 domains. Protein sequence comparisons suggested that the MYOM2 protein and bovine M protein are identical. [provided by RefSeq, Jul 2008] (NCBI Entrez Gene Database, 9172)
Link: https://ncbi.nlm.nih.gov/gene/9172
